# GSE119978,GSE180930 3 V 1 CISPLATIN HUMAN

Organism: Homo sapiens
Source: Enrichr library RummaGEO DrugPerturbations 2025
Set type: genes differentially expressed after treatment with a drug or compound
Resource: https://rummageo.com/

Up-regulated or higher (846):
SALL4, SH2B3, ZNF189, FBXW7, AIDA, YIPF6, RAB11FIP2, SUMO1, SENP2, RPS27L, C1D, SLC25A15, FDX2, TMEM106C, ZNF37A, ATP6V0E1, RAB27A, CMTM3, SNRPE, HINT1, TCEA3, NATD1, CKLF, NETO2, AP1M1,
POLR2K, SCOC, ATP5MF, SPRING1, NKD2, TSEN15, HDIP1, PDCD5, ANKRD13D, FAM177A1, C3, MOSPD1, DMD, LAMTOR5, CHML, ANKRA2, NOP10, MPL, TMEM14B, HMGN5, PAIP2, PDZD11, COX19, ICOSLG, NOPCHAP1,
ARLN, BLCAP, MRPS21, TMEM167A, HOXB7, TCEAL4, EIF1AY, SLC16A14, RPL7, PURB, LYRM2, SCAF1, AOPEP, UBE2A, MOCS2, TDRD1, CALM1, RPL27A, CSTB, SEM1, GOSR2, FYB1, DCTPP1, LSM3, RBX1,
FBXO44, RPLP1, C11orf58, CFL2, DGCR6L, RPS3, TMSB10, RABIF, VSIG1, SMIM13, NDUFS6, COXFA4, TMEM263, ATP5MJ, CFAP68, RNF181, MLLT11, HOXD11, ENY2, UBA52, B2M, RPS26, TUSC2, GOLGB1, MYH15,
KRR1, ARPC5, GUCY1B1, IFI30, ELOB, CALB2, TIMMDC1, ANAPC11, TMEM258, TMEM54, ZNF593OS, PTP4A1, CGGBP1, POLR2D, ZNF92, HMGN2, E2F7, FAM32A, RNF39, PFDN1, CCNG1, ZNF385A, RRM2B, MICALL1, RNF11,
RP9, RBM18, UQCC3, SNX21, RC3H2, SLA2, RBBP6, NAA50, LIMA1, PFDN4, MCUR1, ZCRB1, TSLIG2, HS6ST1, HMX1, ZNF480, RPL38, FBXO22, ATP5MC3, POMP, COMMD3-BMI1, RMND5B, UBE2L3, TMEM192, EOLA1,
FAM43A, THAP7, COX7B, NDUFC1, PRELID3B, LACC1, ZNF284, PITPNA, PANX2, MYCBP, UHMK1, SESN1, RAMAC, ARID3A, TMEM9B, MAMDC4, DYNLT4, TRIQK, IKBIP, GPR85, PIWIL2, BOC, RAP2B, RGS10, RPS15A,
HOXC13, RPL7A, TSGA10, COX20, POLR3GL, ARPP19, EEF1E1, GTF2A2, ORAI1, RIBC2, TXNDC17, RALA, UTP23, CSKMT, CDK2AP1, CETN2, TNFRSF9, RPS23, PLAT, VCF2, ATF4, S100A2, MAD2L2, TP53I3, GCNT4,
EMILIN2, NUTF2, CFAP251, SLC38A1, LYNX1, TIMM21, DST, RPL26, FABP5, ATP6V1G1, BACH2, COA3, PROC, CEP290, SELENOH, KATNBL1, HOXC9, ACOXL, RPL31, NTPCR, GADD45A, UQCR10, SEC22A, RPS3A, BBC3,
PPM1D, UQCC5, THSD1, MRPL32, CENPS-CORT, HMGA1, EIF4EBP2, ZNF385C, RGS16, SLIRP, DORIP1, NUAK1, PGLS, SMIM19, ANAPC16, RPL41, CSTA, IRX2, POLR2F, LRRN4CL, IER3IP1, FAM204A, AK1, SELPLG, TOR2A,
COX6C, ZFAND2A, RPL22, LRRC75A, MSRB1, CCNI2, PSENEN, KAT6A, UQCR11, KCNH8, TBPL1, SOCS4, RPSA2, OR2M3, C1orf52, SOX7, TCEAL1, CGAS, EMB, SMIM11, RPS27A, LYSET, TPT1, SHC1, NME4,
MRPL33, AGBL5, INKA2, GAMT, RNF7, OLFM1, CIAO2A, NDUFA6, OTULINL, MRPS10, CENATAC, STMN1, MRPL52, DDTL, RPL23, NSRP1, TWIST1, CKS1B, WSB2, UFM1, PGF, SMIM10L1, TIMM8B, RALGDS, PPARG,
MEIOC, CENPW, HIGD1A, CWC15, DNPEP, NDUFA11, RPS21, HMGN1, BCAS2, AP3S1, BOLA2-SMG1P6, CREM, GDF15, RHOD, PTPRS, NSUN7, SIKE1, CNOT7, RFK, NKX2-5, SNRPG, RASGRP3, TCEAL9, SNU13, EPN3,
RPL15, PAFAH1B2, IGF2, ISG20, TCEAL6, RPL32, RPP25, IER5, RPS19, MRPL41, GREP1, SHOX2, SLC2A8, VPS29, WDR5, ATG12, MNMIP1, MAFA, H3-3B, POMGNT1, TMEM134, CYP27C1, TRABD, UBE2K, RPS25,
RPL37A, UBE2B, INIP, LINGO1, MED31, ASDURF, CAMLG, DNAJC21, BSCL2, FAM133A, CLDN4, RPL9, MRPS34, ERVK3-1, DUSP14, RPS17, KRABD2, RPA3, MRPS17, BRMS1L, MGA, ZCCHC17, GTF2IRD2B, RPL35A, EIF4E3,
NPC2, CORO6, RPL12, RBP7, CYCS, FBXO27, MFF, MRPL11, CHURC1, TYW3, CIMAP1B, MYBL1, MSANTD3, FAM13B, SNRPD2, OMD, ARL2BP, ATP5F1E, GFI1, MAB21L3, CCNO, GSDMD, RESF1, HYPK, XTBD1,
LLPH, A1BG, DESI2, TXNL4B, SELENOF, COXFA4L3, ADAP2, SERTAD1, NKTR, POLE3, CLN8, RPL36AL, ZNF654, NEDD8, SEPTIN5, MRPS18C, STYX, GINS4, CENPU, SBDS, MRAS, MARCHF6, GTF3C6, GEMIN7, RBM8A,
PMAIP1, STARD4, MRPL51, RANBP1, NDUFA1, URM1, ZNF561, COX6A1, ADIPOR1, DBI, LYPD4, SSH1, KITLG, TMEM183A, TMEM40, SLC12A8, RNF141, GABARAPL2, HOXA10, SNRPD3, RPS24, SLITRK2, ARG2, FAU, VAMP3,
TMED4, TINAG, NOL3, TIMM17A, TMEM98, ARL14EP, ZNF585B, GOLT1B, TMEM107, NACA, PRR13, CCDC144A, TRIML2, POLR1F, RPL35, HES2, TRIAP1, NINJ1, IFNAR1, ZNF136, MEIOB, UQCRB, LIMD2, CCNI, TIMM8A,
SFT2D1, CHCHD5, BLOC1S2, C17orf58, GLO1, ITPRIPL1, COMMD5, POPDC3, TP53INP1, FAM229B, CDHR4, VAMP2, SGCB, SYCE1L, COX17, MRPS16, CYB5B, RNFT1, TMEM14C, UQCRH, SRP14, LSM10, KLRG2, C6orf132, TOMM7,
IBA57, RIMBP3B, OCIAD2, DDIAS, UPF3B, GOLGA7, CNOT9, SLC35A3, IRX3, MDM4, PFDN2, TOMM22, FCMR, ATMIN, GTF3A, ISG15, YIF1B, CCDC34, DRAM1, RPL37, ANXA8L1, OAZ1, SBNO1, NENF, TUG1,
SOD1, SRGN, NDUFB6, CSNK1E, EFCAB10, AZIN2, SPATA18, ODF2L, UPK1B, PHLDA3, COX16, CCDC92, PCLAF, CHCHD1, FGF12, BTG2, DIO2, POLE4, FASN, AP1S3, COX7C, GGPS1, MIMS2, PRKAB2, C12orf57,
LRRC37B, BRK1, SNRPC, SLC39A4, POLR2L, OTUB2, SERP1, SNRNP27, ITGB1BP1, C19orf53, DNAJC19, BCL10, SAV1, PEA15, ZDHHC4, RPS14, FTH1, COX7A2, ISCA1, MDM2, LSM7, STK17A, RPS20, PNRC2, TTC19,
RBIS, INA, UQCC6, ATXN3, DNLZ, SLC30A7, LAMC3, GOLGA4, RPL34, H2AJ, DYNLL1, TRAPPC5, ZCCHC10, POLH, GLTP, NKIRAS2, TBCA, RPL23A, MUC5AC, FDXR, PGRMC1, HMGN4, KIF20B, UQCRQ, ZNF568,
TF, NME1, UBXN11, CEP19, LTAP1, SERF2, CMC2, MATCAP1, ATP5MG, ISCU, RAB39B, JTB, GDE1, KCNMA1, NFKBIE, RPL18A, DENR, HTD2, HEBP2, MAPK12, FKBP1A, SPACA9, RPS8, NUBPL, ZNF146,
TMEM184C, KIF3B, TOMM20, DCTN6, RPL36A, SEC61B, SNRPF, RWDD2B, CDC14C, GBX2, BIRC2, POLR1D, RPL36, NSMF, FAM120AOS, YBX3, ORMDL1, MAP9, AMZ2, ABITRAM, ZNF195, CCDC90B, CPEB1, FAM133B, VAMP8,
CES2, RPL28, SPRYD7, TOMM5, TMEM68, RPL21, QTMAN, SRPK3, ZNF124, EEF1B2, AGAP6, ARVCF, GDPD1, KRT81, SEC11C, DNAI3, TMA7, RPL11, TNFRSF10D, ASCL2, EIF1, RNF114, NDUFA2, RPL30, CCDC157,
FAAP24, SUV39H2, MAP1LC3B, C8orf33, TFAM, CCDC59, SRGAP1, EDA2R, BTN3A1, ZNF738, DGKG, PTGES, NDUFAB1, C2orf68, SELENOT, ZNG1B, NMNAT3, PEX2, ZNF706, C1orf50, C9orf78, RPS28, CCP110, BTG1, NPRL2,
RPS4Y1, RAB5IF, CDPF1, RPLP2, ZNF488, DIPK1B, TXNL4A, SERF1B, TMEM92, SLC36A4, MTIF3, GALNT5, THRB, FEM1C, SREK1IP1, BATF3, MPHOSPH6, IRF1, SMDT1, C18orf32, TP53RK, ZNRD2, HINT3, C5orf24, CXCL8,
PCNP, SHISA4, PIN4, LRRC4C, DYNLRB1, CENPQ, CNIH4, TEX30, CNRIP1, MIXL1, SPCS1, NOTCH4, TNFAIP8L2-SCNM1, AASS, UBE2V2, NDUFC2, ZFP90, P2RY6, MRPL13, CEP15, RFLNB, ATXN7, RPL17-C18orf32, JPT1, DPF1,
TINAGL1, PLIN5, SNCG, ARPC5L, YIPF4, IDS, CHURC1-FNTB, DDX3Y, APOBEC3C, SELENOK, ELL2, BORCS7, MED19, EGLN1, NOVA2, SIX3, SUMO2, TIGAR, EID1, ATOX1, TM7SF2, KIAA1191, PTGIS, MICOS10, NDUFB4,
RPL6, DGKZ, H2AZ2, MASP2, HPCA, GALNT9, RPS18, VMA21, ZBED11, TMTC3, PET100, SUB1, RWDD1, RIN1, DNAJC24, S100A10, NT5C3B, TMSB4X, ZNF761, TXN2, INPP1, RPL29, COA7, DPH3, ERG28,
MLF1, STOM, NECTIN4, TAF9, PNKD, DSE, ANAPC13, CTNS, TIMM10B, SNRNP25, HSBP1, RPL39, MRPL14, CYB561, EIF4E2, S100A13, LY6K, ESCO1, ANKRD36B, SERAC1, C22orf39, CDADC1, NKAP, OGFRL1, RPL26L1,
RINL, SZRD1, H2BC11, ERGIC2, C17orf67, BMAL2, FBXO9, MACC1, CCDC43, ANKRD18A, BIRC3, EAPP, DDA1, COA6, ELOC, FGFR1OP2, PLIN4, YPEL5, RPS29, ZNF790, RNF8

Down-regulated or lower (1446):
AAAS, AAGAB, AARS1, AATF, ABCB1, ABCB7, ABCC1, ABCC2, ABCC3, ABCC4, ABCD3, ABCE1, ABCF1, ABCF2, ABCG2, ABHD2, ABTB3, ACIN1, ACLY, ACO1, ACOD1, ACOT9, ACOX3, ACRV1, ACTG1,
ACTL6A, ACTN1, ACTN4, ACTR2, ACTR3, ACTR5, ADAM17, ADAM9, ADAMTS9, ADD1, ADH5, AFAP1, AFDN, AFG1L, AFG3L2, AGAP1, AGFG2, AGK, AGL, AGPS, AHCYL1, AHR, AIFM1, AK1, AKAP12,
AKAP13, AKAP8, AKR1C1, AKR1C2, AKR1C3, ALCAM, ALDH16A1, ALDH1A1, ALDH3A2, ALDH7A1, AMN, ANAPC1, ANAPC7, ANGPT1, ANK2, ANK3, ANKFY1, ANKHD1, ANKRD11, ANKRD17, ANKRD52, ANKS1A, ANO10, ANO4, ANO5,
ANO6, ANP32A, ANXA1, ANXA11, ANXA2, ANXA4, ANXA6, ANXA7, AP1B1, AP2A2, AP2B1, AP3B1, AP3D1, AP5Z1, APBB1IP, APEH, APLP2, APP, AQR, ARB2A, AREG, ARHGAP10, ARHGAP12, ARHGAP19, ARHGAP26,
ARHGAP35, ARHGEF1, ARHGEF28, ARID1A, ARID1B, ARSK, ARSL, ASCC1, ASH1L, ASNS, ASPH, ASXL2, ATAD2, ATAD3C, ATG16L1, ATG4D, ATG7, ATIC, ATP1A4, ATP2A2, ATP2B1, ATP6V1C2, ATP8B1, ATP9A, ATRN,
ATXN10, ATXN2, AURKA, BABAM2, BAZ1B, BAZ2A, BBS2, BCAS1, BCAS3, BIRC6, BMPR1B, BMS1, BRD4, BRF1, BTBD9, BUB1, BUB1B, C1QBP, C3orf80, CA12, CABIN1, CACHD1, CACNA2D1, CADPS2, CALCOCO1,
CALR, CALU, CAMK2D, CAND1, CANX, CAP1, CAPN12, CAPN2, CAPRIN1, CARS1, CASK, CBL, CCAR2, CCDC47, CCNB1, CCT2, CCT3, CCT4, CCT5, CCT6A, CCT8, CDC25B, CDC42, CDC42BPB, CDC42SE1,
CDC6, CDK11A, CDK11B, CDK12, CEACAM5, CELF1, CELSR1, CENPI, CEP164, CERS6, CFH, CGREF1, CHAF1A, CHD3, CHD4, CHD6, CHD7, CHD8, CHEK1, CHKA, CHURC1-FNTB, CIMIP2A, CKAP5, CLASP1, CLASP2,
CLCN7, CLEC1B, CLINT1, CLK3, CLMN, CLNS1A, CLPB, CLSTN1, CLTC, CLU, CLUH, CLVS1, CMBL, CMIP, CNDP2, CNKSR3, CNNM2, CNOT1, CNOT3, CNOT6L, CNTN1, COBL, COG2, COG5, COL4A4,
COPA, COPB1, COPB2, COPG2, CORO1B, CORO1C, CP, CPLX2, CPNE3, CPPED1, CPQ, CPSF2, CPSF3, CPSF6, CPT1A, CREB3L2, CREBBP, CRIM1, CRISPLD1, CRNKL1, CRPPA, CSDE1, CSE1L, CSNK2A2, CSTF2,
CSTF2T, CTBP2, CTCF, CTIF, CTNNA1, CTNNB1, CTNNBL1, CTNND1, CTPS2, CTU2, CUL1, CUL3, CUL4A, CUX1, CWF19L1, CXCL14, CXXC5, CYFIP1, CYP1B1, CYP24A1, DAB2, DAG1, DALRD3, DAND5, DAPK1,
DARS1, DARS2, DAW1, DAZAP1, DBNL, DCAF1, DCAF13, DCAF5, DCDC1, DCDC2, DCTN1, DDIT3, DDX1, DDX10, DDX11, DDX17, DDX18, DDX23, DDX24, DDX27, DDX3X, DDX42, DDX46, DDX49, DDX5,
DDX51, DDX54, DDX56, DENND5B, DEPTOR, DGKD, DHDDS, DHRSX, DHX15, DHX16, DHX29, DHX34, DHX36, DHX37, DHX38, DHX57, DHX8, DHX9, DIAPH1, DIAPH2, DIAPH3, DIP2A, DIP2B, DIP2C, DIS3,
DIS3L, DIS3L2, DKC1, DLAT, DLG1, DLGAP5, DNAAF5, DNAJA2, DNAJC1, DNAJC5, DNAJC7, DNASE1, DNM1, DNM1L, DNM2, DNMT1, DOCK1, DOCK11, DPAGT1, DPH6, DPP9, DPYD, DPYSL2, DROSHA, DTL,
DUSP4, DYM, DYNC1I2, DYNC2I1, EARS2, ECT2, EDN3, EEF1A1, EEF2, EEFSEC, EFL1, EFTUD2, EHBP1, EHD1, EHD2, EHMT1, EHMT2, EI24, EIF2B4, EIF2B5, EIF2S3, EIF3A, EIF3B, EIF3C, EIF3CL,
EIF3E, EIF4A1, EIF4B, EIF4G1, EIF4G3, ELAC2, ELF3, ELMO1, ELOVL6, ELP3, ELP4, EMC1, EML4, ENO1, ENPP4, EP400, EPAS1, EPB41L1, EPB41L5, EPHX2, ERAP1, ERBIN, ERC1, ERC2, ERMP1,
ERN2, ERP29, EVA1A, EWSR1, EXOC2, EXOC4, EXOC6, EXOC6B, EXOSC10, EXT2, EYA3, EZH2, EZR, FAF1, FAF2, FAM120A, FAM13A, FAM184B, FAM193A, FAM227B, FAM234B, FANCI, FAR1, FARP1, FARP2,
FARSB, FBXO11, FBXO21, FERMT1, FERMT2, FGA, FGB, FGG, FIP1L1, FKBP4, FLII, FLNA, FLVCR2, FMNL2, FN1, FNDC3A, FNDC3B, FOCAD, FOXP1, FOXP3, FRAS1, FRMD3, FRMD4B, FTSJ3, FUBP1,
FUS, FUZ, FXR1, FYN, G3BP1, G3BP2, GAB2, GABRA2, GABRB3, GAK, GALNT15, GALNT2, GANAB, GARS1, GART, GATB, GBA1, GBP1, GCDH, GCLC, GDI2, GEMIN4, GEMIN5, GFM1, GFPT1,
GFPT2, GGACT, GGCX, GGNBP2, GIGYF2, GLG1, GLI2, GLIS3, GLYR1, GMDS, GMPS, GNB1L, GNL3, GNPDA1, GNS, GOLGA2, GOLT1A, GOT2, GPAT3, GPATCH1, GPATCH8, GPC6, GPD2, GPHN, GPRIN2,
GREM1, GRID1, GRIP2, GRK5, GRK6, GRSF1, GRWD1, GSE1, GSPT1, GSPT2, GTF2F1, GTF2H2C, GTF2I, GTF3C1, GTF3C2, GTF3C3, GTPBP4, GTSE1, HABP2, HADHA, HADHB, HARS1, HCN3, HDAC1, HDAC4,
HDGF, HDGFL2, HDLBP, HEATR1, HEATR3, HEATR5B, HEATR6, HELLS, HERC2, HEXA, HEY2, HIBCH, HIC1, HJURP, HLA-DQA1, HLCS, HMMR, HNF1A, HNRNPA1, HNRNPA2B1, HNRNPC, HNRNPF, HNRNPH1, HNRNPK, HNRNPL,
HNRNPM, HNRNPR, HNRNPU, HNRNPUL1, HNRNPUL2, HP1BP3, HPS3, HS1BP3, HS2ST1, HSD17B10, HSD17B11, HSD17B4, HSP90AA1, HSP90AB1, HSP90B1, HSPA1B, HSPA5, HSPA8, HSPA9, HSPD1, HSPH1, HTATSF1, HUWE1, HYOU1, IARS1,
ICA1, IDE, IDH3A, IFT122, IFT140, IGF2BP1, IGF2BP3, IGFBP3, IGFBP4, IGSF3, IL18BP, ILF3, IMMP2L, IMMT, INCENP, INF2, INO80, INPP4B, INTS1, INTS2, INTS4, IPO11, IPO4, IPO5, IPO7,
IPO8, IPO9, IQGAP2, IREB2, IRS2, ITFG1, ITGA3, ITGA6, ITGB1, ITGB5, ITIH2, ITPK1, ITSN1, JAK1, KANK2, KARS1, KCNJ3, KCNN4, KCNQ5, KDELR2, KDM1A, KDM2A, KDM3B, KDM4A, KDM4B,
KDM5A, KDM5C, KHDRBS1, KHK, KHSRP, KIAA0825, KIF11, KIF16B, KIF23, KIF2C, KIF4A, KIFBP, KLC1, KLF13, KLF6, KLHDC10, KLHL13, KMT2B, KPNA1, KPNA2, KPNA3, KPNA4, KPNA6, KPNB1, KRT18,
KRT7, KRT8, KRTAP5-4, KSR1, KYNU, L1CAM, LAMA5, LAMB1, LAMP1, LAP3, LARP1, LARP4B, LARS2, LAS1L, LASP1, LDHA, LDHD, LDLR, LENG8, LENG9, LGR4, LHX8, LILRA5, LIMD1, LLGL2,
LMAN1, LMAN2, LMBR1, LMNA, LMNB1, LMTK2, LRBA, LRIG1, LRIG3, LRMDA, LRP6, LRPPRC, LRRC37A3, LRRC47, LRRK2, LTA4H, LTBP1, LTBP3, LUC7L2, LUZP1, MADD, MAFF, MAGEA3, MAGEA6, MAGT1,
MAN2A1, MANBA, MAP1B, MAP2K6, MAP3K20, MAP3K5, MAP4, MAP7, MAP7D2, MARK2, MARS1, MAT2A, MATR3, MAVS, MBD4, MBTPS2, MCCC2, MCM10, MCM3, MCM3AP, MCM4, MCM5, MCM6, MCM7, MCMBP,
MED14, MED16, MEGF8, MEST, METTL15, MFN2, MGAT5, MGLL, MICAL3, MICU1, MICU2, MIPEP, MKLN1, MLPH, MMS19, MORF4L1, MPG, MPHOSPH8, MPRIP, MRE11, MRNIP, MRPL19, MRPS27, MSH2, MSH3,
MSH6, MSI2, MSN, MTHFD1, MTOR, MTPAP, MTR, MTREX, MTSS1, MTUS1, MYBBP1A, MYC, MYCBP2, MYEF2, MYH9, MYLK, MYO15A, MYO18A, MYO1B, MYO1E, MYO9B, MYOCD, MYOF, NAA15, NAA16,
NARS1, NASP, NAT10, NAV1, NBAS, NCALD, NCAPD2, NCAPD3, NCAPG, NCAPG2, NCAPH, NCBP1, NCEH1, NCKAP1, NCOA2, NCOA3, NCOR1, NCOR2, NDUFA10, NDUFAF7, NDUFS1, NEB, NEDD4, NEDD9, NEIL1,
NEIL3, NEK9, NEO1, NEUROD1, NEUROD2, NFE2L1, NFE2L2, NFIB, NFKB1, NHLRC2, NLN, NLRP2, NME7, NNT, NOC2L, NOC3L, NOL10, NOL11, NOL6, NOLC1, NOMO1, NOMO3, NONO, NOP14, NOP2,
NOP58, NOP9, NPAS2, NPEPPS, NR1H4, NR2F2, NR3C1, NRCAM, NRDC, NRDE2, NRF1, NRP2, NSD1, NSD2, NT5C2, NT5DC1, NTRK3, NUB1, NUCB1, NUDCD1, NUDT12, NUMA1, NUMB, NUP107, NUP133,
NUP153, NUP160, NUP35, NUP62, NUP85, NUP88, NUP93, NUP98, NUSAP1, OAS1, OBI1, ODF2, OGDH, OR1A1, OS9, OSBP, OSBPL10, OSBPL11, OTUD5, OXSR1, P4HA1, P4HB, PABPC4, PAF1, PAICS,
PAK4, PAPPA, PAPSS1, PARD3B, PARN, PARP1, PARP4, PBRM1, PBX1, PCBP2, PCCB, PCDHA12, PCDHAC2, PCDHB11, PCDHB16, PCDHGA8, PCNT, PCSK5, PCYOX1, PDAP1, PDCD11, PDCD6IP, PDE1C, PDE3A, PDE4B,
PDE4D, PDE7B, PDGFRL, PDHA1, PDIA3, PDIA4, PDIA6, PDK3, PDLIM5, PDS5A, PDS5B, PEAK1, PEG10, PELP1, PEPD, PES1, PEX6, PFKFB3, PFKM, PFKP, PGK1, PGM2L1, PHACTR1, PHF14, PHF8,
PHGDH, PHKA1, PHKA2, PHKB, PHLDB2, PHLPP1, PHRF1, PIAS1, PIAS4, PICALM, PIEZO2, PIGG, PIGO, PITRM1, PKM, PKP4, PLA2G4A, PLAA, PLCB3, PLCG2, PLCH1, PLEKHA3, PLEKHA7, PLEKHG2, PLEKHG3,
PLK1, PLPP2, PLTP, PMEPA1, PMPCB, PNPLA2, POLA1, POLA2, POLGARF, POLR1A, POLR1G, POLR2B, POLR3A, POT1, POTEF, POU2F1, POU3F3, PPAN-P2RY11, PPFIA1, PPIC, PPM1G, PPM1L, PPP1R9A, PPP2R1A, PPP2R1B,
PPP5C, PPP6R3, PPRC1, PRAME, PRC1, PREPL, PRKAR1B, PRKAR2A, PRKCA, PRKCSH, PRMT1, PRMT7, PRPF38B, PRPF40A, PRPF40B, PRPF6, PRR12, PRTFDC1, PSMC2, PSMD1, PSMD2, PSME4, PSMF1, PSPC1, PTBP1,
PTCD3, PTGES2, PTGS2, PTK2, PTPN11, PTPN14, PTPRG, PTPRK, PTPRM, PTPRU, PUM1, PUM3, PUS7, PUSL1, PYGB, PYROXD1, QARS1, QRICH1, QSOX1, QTGAL, RABGAP1, RABGAP1L, RACGAP1, RAD21, RAET1G,
RANGAP1, RARS1, RASA3, RASAL2, RBBP4, RBBP7, RBL1, RBM10, RBM12, RBM14-RBM4, RBM19, RBM20, RBM25, RBM26, RBM28, RBM33, RBM39, RBM42, RBM47, RBMX, RBP4, RBPMS, RC3H1, RCC1, RDX,
REC8, RECQL, RERE, RFC3, RFT1, RHPN2, RNASE7, RNF128, RNF149, RNF216, RNF40, RNGTT, ROBO1, ROCK2, RPAIN, RPN1, RPN2, RPS6KA3, RPTOR, RRBP1, RRM1, RRN3, RRP12, RRP1B, RSRC1,
RSU1, RUFY1, RUFY2, RUVBL1, SAE1, SAFB, SAFB2, SAMD11, SAMHD1, SAP130, SAPCD2, SARM1, SARS1, SART1, SART3, SCAF1, SCAF4, SCAPER, SCARB1, SCD, SCFD2, SCO1, SCYL2, SCYL3, SDC2,
SEC23B, SEC23IP, SEC24B, SEC24C, SEC31A, SEL1L, SELENOI, SEPTIN10, SEPTIN9, SERBP1, SETD3, SETD6, SEZ6L2, SF1, SF3A1, SF3A3, SF3B1, SF3B2, SF3B3, SFPQ, SFTPA2, SFTPB, SH2D4A, SH3D19, SH3PXD2A,
SHANK2, SHCBP1, SHMT1, SHMT2, SHROOM3, SHTN1, SIDT1, SIK2, SIK3, SIL1, SIN3A, SIPA1L1, SIPA1L3, SKAP2, SLC1A1, SLC1A4, SLC1A5, SLC22A3, SLC25A12, SLC25A13, SLC25A24, SLC28A2, SLC2A1, SLC2A3, SLC30A10,
SLC30A6, SLC33A1, SLC36A2, SLC38A1, SLC38A10, SLC39A10, SLC39A14, SLC39A5, SLC3A2, SLC4A1AP, SLC4A4, SLC4A5, SLC5A9, SLC6A4, SLC7A1, SLC7A5, SLCO1B1, SLITRK4, SLTM, SMARCA1, SMARCA2, SMARCA5, SMARCC1, SMARCC2, SMC1A,
SMG6, SMG9, SMU1, SMURF1, SMYD3, SND1, SNRNP200, SNRNP70, SNW1, SNX22, SON, SORT1, SOX11, SP8, SPAG5, SPAG9, SPECC1, SPIDR, SPNS2, SPRYD3, SPTBN1, SPTLC2, SQSTM1, SRBD1, SRC,
SREBF1, SRGAP2B, SRP54, SRPK2, SRPRA, SRRM1, SRRT, SRSF1, SRSF6, SSRP1, STAG2, STAT1, STAU1, STAU2, STIM1, STIP1, STRIP1, STRN, STT3A, STT3B, STXBP1, SUCLG2, SUGP1, SUN2, SUPT16H,
SUPT3H, SUPT5H, SUPT6H, SUSD2, SYMPK, SYNC, SYNCRIP, SYNRG, SYTL5, TAC4, TACC3, TAF1, TAF15, TAF6, TANGO6, TAOK3, TARS1, TBC1D15, TBC1D22A, TBC1D4, TBC1D5, TBCD, TBCK, TBL1X, TBL2,
TBL3, TBX3, TCAF1, TCERG1, TCF12, TCF25, TCF7L2, TCHP, TCOF1, TECPR1, TECPR2, TFCP2, TFPI, TFRC, TGFBI, TGM2, TGOLN2, THADA, THAP3, THOC1, THRAP3, THSD4, THSD7A, TIMELESS, TJP1,
TJP3, TKT, TLN1, TLN2, TM9SF2, TM9SF4, TMCO4, TMEM178B, TMEM225B, TMOD3, TMPO, TMPRSS4, TNIK, TNPO1, TNPO2, TNPO3, TNS1, TNS3, TNXB, TOMM70, TOP1, TOP2A, TOP2B, TOX4, TP53BP1,
TPCN1, TPX2, TRAP1, TRAPPC9, TREH, TRERF1, TRIM25, TRIM28, TRIM56, TRIM9, TRIP12, TRIP4, TRMT1L, TRRAP, TSEN2, TSEN34, TSFM, TSLIG3A, TSPAN14, TSR1, TTC27, TTC7A, TTF2, TTLL4, TUBAL3,
TUBB, TUBGCP2, TUBGCP5, TXNRD1, TYW1, TYW1B, U2AF2, UBA2, UBA6, UBAP2, UBC, UBE2O, UBE4B, UBL4A, UBQLN2, UBTF, UGDH, UGGT1, UGP2, UHRF1, UNC13B, UNC45A, UPF1, UQCRC2, UQCRFS1,
URB1, USP11, USP13, USP14, USP34, USP36, USP39, USP4, USP40, USP47, USP48, USP5, USP7, USP9X, UTP18, UTP20, UTRN, VAMP1, VARS1, VAV2, VCAN, VCL, VCP, VDAC2, VIM,
VIRMA, VMP1, VPS13D, VPS33A, VPS35, VPS35L, VPS41, VPS45, VPS50, WARS1, WASF2, WASHC2A, WASHC5, WDR1, WDR3, WDR33, WDR35, WDR36, WDR43, WDR7, WDR70, WDR72, WDR75, WDR76, WLS,
WNK1, WRN, WTAP, WWC1, WWP2, XPO1, XPO4, XPO5, XPO7, XPOT, XRCC1, XRCC4, XRCC5, XRCC6, XRN2, XXYLT1, YARS1, YIPF2, YLPM1, YTHDC1, ZBTB7A, ZBTB8A, ZC3H14, ZC3H18, ZC3H4,
ZCCHC8, ZDHHC14, ZFR, ZMIZ1, ZMPSTE24, ZMYM2, ZMYM3, ZNF260, ZNF276, ZNF302, ZNF407, ZNF462, ZNF512, ZNF609, ZNF618, ZNF827, ZPR1, ZRANB3, ZSWIM5, ZSWIM9, ZZEF1

Study: GSE119978, GSE180930
